BRD-K12411112
Homo sapiens, Harmonizome dataset LINCS L1000 CMAP Chemical Perturbation Consensus Signatures

Set type: small molecule perturbation
Association: gene-small molecule associations by differential expression of gene following small molecule perturbation
Measurement: gene expression by L1000 assay

Increased expression (368):
NOC4L, MCAT, ZC3H3, P2RX2, TTLL12, H1-3, HGH1, EPCIP, ZFP36L1, ADAM11, ANGPT4, CEBPA, SH3GL1, SPI1, RHOG, MAP3K10, SPPL2B, PCIF1, SF3A2, PNMA2, HGS, SURF2, TGFB1, OGFR, SORBS3,
BTNL2, YTHDF1, TECR, PRKCA, KRT85, LMF2, TXNRD2, SGF29, EFHD2, PRKAR1B, MAPK11, REEP2, TNFRSF11A, HTR1A, SRRD, PITX3, PRR34, OR10J1, GRM2, SLC29A3, MAZ, MAPK8IP2, SLC52A2, SCNM1, SMPD2,
ABCB8, B3GALT5, LTB4R, FOXRED2, DPM2, NTRK3, CCL1, APOL5, POLE, FBXL18, PRPF6, GRIK5, CRYGA, BOP1, RSPH6A, FNDC4, CDKL5, CHRND, XAB2, MBD3, PKMYT1, CACNG1, BLM, PPP1R2C, THOC5,
SPHK1, DDX31, SCN1B, MT1HL1, TEF, B3GNT4, GTF3C4, CHST10, TXN2, GRIN1, PPDPF, SYTL2, IL9, BAIAP2, FOXN1, ITPK1, PTPA, ACOT8, CTSW, DSCR4, INPP5K, FSD1, WDR62, TRABD, LYL1,
KCNV2, PLEC, ARR3, EIF3G, EYA4, B3GALT1, SNAPC4, ATP13A1, TMEM177, PES1, MAP3K3, CORO7, CNNM3, HCRT, GNB2, CCNK, ABCC8, TIMP2, CA5BP1, GPC1, EPB41L4A, NACAD, GPC5, PPY, SDHAF1,
MTHFR, ST8SIA2, CDCA3, POLD1, KCNIP1, CRCP, ADGRB2, EXOSC4, MAPK3, DRC4, AP4M1, TNPO1, ARF3, G6PC3, HSPBP1, ERI3, SLC25A22, GNRH2, PIEZO1, CLSTN2, ADGRE1, TUFM, CHAF1A, ABCD1, JMJD4,
USP5, SLC16A3, TBL3, BFSP2, KIR2DL1, C1orf21, TFEB, TFAP2B, GPR32, GNA12, LGALS1, SLC12A5, MCM5, CENPBD2P, FKBP8, MYBL2, TPI1, PTDSS2, SLC1A7, EPHB2, OTUD7B, ZNF335, EMC9, B3GAT1, TNIP1,
ABO, KCNK7, PDLIM7, TEAD4, GPX4, GRK4, RNF40, BIK, RAB11FIP5, LYZL6, KCNN1, CLN6, SLC4A8, FLAD1, MRPL2, MTMR10, KCNE1, SF3B4, DNAJC11, SLC2A4RG, DNAAF5, KCNQ3, MUC3A, NUBP2, FUT6,
TGFB2, REEP4, NF2, CATSPERG, ADAP1, SCAMP4, PRLH, FGFR4, RECQL5, ACTMAP, CEND1, PSKH1, NCAPH2, SHARPIN, PPY2P, AHDC1, MCHR1, IGFBP6, SPOCK1, PCDHGA3, CSNK1D, ZBTB48, SMAD5-AS1, GALR3, MTG1,
CNGA3, ARHGDIA, EFR3A, CENPA, CACNG4, BBLN, TRIM3, GRINA, RPL13P5, HMGXB3, TULP2, INSL6, PLA2G6, UBIAD1, SGTA, KCNC4, PLXNB2, PRKCE, HARS1, RAB11B, MED9, LINC01587, SIDT1, RPS28, GRWD1,
IRF2BP1, COA7, GLB1L2, ADORA1, CALCR, FUT3, CC2D2B, PLA2G5, GCAT, CA5A, SFXN3, GIP, PIN1P1, PTGER1, SLC4A3, PFKL, OR10C1, TEX13A, CNNM1, ABCA2, NUDT7, GJB3, LRP1B, DBNDD1, TRIM36,
TAB1, ADGRB3, TRADD, NUP214, LYPLA2, APOC2, LHX2, SLC8B1, MOS, SLC22A14, HOXA6, ENTPD6, COASY, MPP3, UTF1, CRIP2, RXFP3, PYCR3, NRXN2, DOC2A, SH3TC1, COQ6, NPAP1, NPDC1, KIRREL1,
MAPKAPK3, DECR2, LINC00939, ALG3, PTCH2, KRI1, KCNK12, RASSF8, SLC12A4, PAK4, SHH, DNM2, HSF1, POLRMT, RLBP1, SNTA1, APEX2, CACNA1F, LUZP4, POU6F2, ADRM1, LRTM1, SUPT16H, H2AP, CPVL,
MRGBP, HOXD13, TPRA1, NDUFA2, MYL1, GUCY1B2, ROGDI, BSG, CAMK4, FANCC, ARID5A, MTMR12, PCDHGC3, WWC1, OR3A1, GTF2F1, CRIP1, VSX1, TRIM14, FOXL1, LORICRIN, DPF1, ZBTB7C, KMT2B, DENND2A,
CHMP1A, ACP6, PMFBP1, THOP1, STOML1, INSRR, FAM120C, HIVEP3, SMYD5, CDH16, TEX28, ATP13A2, P2RY4, IFNA2, RBCK1, NR2E1, RNF2, FRMD1

Decreased expression (195):
RBM6, COL15A1, RBM5, BTG1, BTN2A1, BTN2A2, THAP9-AS1, MYLIP, STX18, UIMC1, RSRC2, MAP9, MCM2, FNBP4, WIPI1, KMT5B, YES1, ZNF768, SLC35B1, ZNF75D, LRP12, RAB2A, RFX3, CD200, CYTIP,
SNAI2, TSC22D1, DLG1, RTCA, NDUFAF1, TUT4, RPS3, PDIA4, SEC62, UXT, CALCA, ANKS1A, NUCB2, KIF5B, UFL1, TSFM, MTO1, SCFD1, OSBP, RPL36AL, SMNDC1, NASP, SRSF4, EGFL6, DCTN6,
TM2D1, RWDD3, PPT2, RPL24, COQ10B, CD69, CTAGE9, PIGK, UBE2V1, AIFM1, BTG3, TINF2, TTC17, TFG, ABI1, PELO, MAPK9, DYNC1LI2, CENPC, ZNF135, TAP2, ARL2BP, BET1, DERL1, RPS6KA5,
POU2AF1, BTN3A2, SLC38A2, CAPN7, LAPTM4B, SCAF8, MTMR4, SKAP1, HEY2, TGDS, SCGB2A1, TENT5C, NCK1, WASHC5, RHEBP1, RAB28, ACOT13, TOB2, NSMCE4A, PIGC, NKTR, SCP2, EXOC2, EDRF1, KAT6A,
BTN3A3, PLXDC1, ADAMTS1, PKLR, TJP1, STK17B, SDHD, PGR, FBXL4, ERCC5, RBM7, RPS7, SPG11, FGL1, BNIP2, SECISBP2, ZNF165, MXI1, ZNF516, CRYZ, DEFB1, BRD2, GNA11, ZNF274, OLFML2B,
EIF4A2, EZH2, BEX4, SYF2, ARGLU1, BCCIP, LUC7L2, MAP2K6, BTN3A1, MXD1, OARD1, NAPG, MAGEH1, B4GALT4, SNIP1, MMUT, SERPING1, TP53BP2, RPS20, ZNF415, PNN, CCS, SIAH1, LONP2, RPS8,
RPL11, PRPF18, LSM1, HBP1, BLTP1, ZNF175, GNAI3, CNOT8, MYCBP, FAM149B1, MED17, ZCCHC8, RPL3, PDE4DIP, COIL, IVNS1ABP, EML2, TPRKB, RPAP3, NDUFS4, DUT, USO1, MPC2, STX3, RSRP1,
AHCYL1, COPB1, OLFML3, SEC24D, RPL35A, RCHY1, CLEC2B, MRPL16, GMCL1, CALU, MED1, CLIP1, MARCHF5, ZBTB35, RAB9A, SCAMP1, RANBP9, TCERG1, FGA, BBS9
